nicotinic acid-3043
Homo sapiens, Harmonizome dataset CMAP Signatures of Differentially Expressed Genes for Small Molecules

Set type: small molecule perturbation
Association: gene-small molecule associations by differential expression of gene following small molecule perturbation
Measurement: gene expression by microarray

Increased expression (98):
- ABHD6 (abhydrolase domain containing 6, acylglycerol lipase)
- ACHE (acetylcholinesterase (Yt blood group))
- ACSBG1 (acyl-CoA synthetase bubblegum family member 1)
- ADGRL2 (adhesion G protein-coupled receptor L2)
- ALDH4A1 (aldehyde dehydrogenase 4 family member A1)
- AMACR (alpha-methylacyl-CoA racemase)
- ANGEL2 (angel homolog 2)
- BCL2L10 (BCL2 like 10)
- BMP7 (bone morphogenetic protein 7)
- BRF1 (BRF1 general transcription factor IIIB subunit)
- CAMK1G (calcium/calmodulin dependent protein kinase IG)
- CAMK4 (calcium/calmodulin dependent protein kinase IV)
- CAPN2 (calpain 2)
- CD59 (CD59 molecule (CD59 blood group))
- CD80 (CD80 molecule)
- CEMP1 (cementum protein 1)
- CHRNE (cholinergic receptor nicotinic epsilon subunit)
- CLDN17 (claudin 17)
- CLGN (calmegin)
- COL4A3 (collagen type IV alpha 3 chain)
- CRAT (carnitine O-acetyltransferase)
- CRHR2 (corticotropin releasing hormone receptor 2)
- CRTAC1 (cartilage acidic protein 1)
- CXCL13 (C-X-C motif chemokine ligand 13)
- CYB561 (cytochrome b561)
- DDO (D-aspartate oxidase)
- DLK2 (delta like non-canonical Notch ligand 2)
- DOCK6 (dedicator of cytokinesis 6)
- DSCAM (DS cell adhesion molecule)
- DSCR4 (Down syndrome critical region 4)
- DTX2P1-UPK3BP1-PMS2P11 (DTX2P1-UPK3BP1-PMS2P11 readthrough, transcribed pseudogene)
- DUSP4 (dual specificity phosphatase 4)
- EHMT1 (euchromatic histone lysine methyltransferase 1)
- EMP1 (epithelial membrane protein 1)
- EPHA5 (EPH receptor A5)
- ESR2 (estrogen receptor 2)
- FASLG (Fas ligand)
- GABARAPL1 (GABA type A receptor associated protein like 1)
- GAS2L1 (growth arrest specific 2 like 1)
- GCKR (glucokinase regulator)
- GHRH (growth hormone releasing hormone)
- GJB4 (gap junction protein beta 4)
- GPR20 (G protein-coupled receptor 20)
- GPR35 (G protein-coupled receptor 35)
- GRAMD2B (GRAM domain containing 2B)
- GRIK2 (glutamate ionotropic receptor kainate type subunit 2)
- GSTT1 (glutathione S-transferase theta 1)
- H2BC4 (H2B clustered histone 4)
- HLA-DRA (major histocompatibility complex, class II, DR alpha)
- HOXA11 (homeobox A11)
- HOXA4 (homeobox A4)
- HPSE2 (heparanase 2 (inactive))
- ICOSLG (inducible T cell costimulator ligand)
- ITPK1 (inositol-tetrakisphosphate 1-kinase)
- KCNIP1 (potassium voltage-gated channel interacting protein 1)
- KCTD17 (potassium channel tetramerization domain containing 17)
- L3MBTL1 (L3MBTL histone methyl-lysine binding protein 1)
- LCOR (ligand dependent nuclear receptor corepressor)
- LLPH (LLP homolog, long-term synaptic facilitation factor)
- LRRC41 (leucine rich repeat containing 41)
- MBP (myelin basic protein)
- MECOM (MDS1 and EVI1 complex locus)
- MPDZ (multiple PDZ domain crumbs cell polarity complex component)
- MVD (mevalonate diphosphate decarboxylase)
- MYH14 (myosin heavy chain 14)
- MYH3 (myosin heavy chain 3)
- MYOZ3 (myozenin 3)
- NPEPL1 (aminopeptidase like 1)
- NR2F2 (nuclear receptor subfamily 2 group F member 2)
- PART1 (prostate androgen-regulated transcript 1)
- PCP4 (Purkinje cell protein 4)
- PDE11A (phosphodiesterase 11A)
- PDGFB (platelet derived growth factor subunit B)
- PKP1 (plakophilin 1)
- PPP4R4 (protein phosphatase 4 regulatory subunit 4)
- PRELP (proline and arginine rich end leucine rich repeat protein)
- PRICKLE3 (prickle planar cell polarity protein 3)
- PRKCZ (protein kinase C zeta)
- PTGIS (prostaglandin I2 synthase)
- RBFOX1 (RNA binding fox-1 homolog 1)
- RERE (arginine-glutamic acid dipeptide repeats)
- RIMS2 (regulating synaptic membrane exocytosis 2)
- RRAS2 (RAS related 2)
- SCAND2P (SCAN domain containing 2 pseudogene)
- SEC14L5 (SEC14 like lipid binding 5)
- SLCO1A2 (solute carrier organic anion transporter family member 1A2)
- SMG7-AS1 (SMG7 antisense RNA 1)
- SOD2 (superoxide dismutase 2)
- SPRR2C (small proline rich protein 2C (pseudogene))
- SRPX2 (sushi repeat containing protein X-linked 2)
- SUGP1 (SURP and G-patch domain containing 1)
- SULT4A1 (sulfotransferase family 4A member 1)
- TIMELESS (timeless circadian regulator)
- TMOD1 (tropomodulin 1)
- TNFAIP1 (TNF alpha induced protein 1)
- TSHR (thyroid stimulating hormone receptor)
- TUBA4B (tubulin alpha 4b)
- ZFHX2 (zinc finger homeobox 2)

Decreased expression (98):
- IBSP (integrin binding sialoprotein)
- FKBPL (FKBP prolyl isomerase like)
- MAFB (MAF bZIP transcription factor B)
- ASB7 (ankyrin repeat and SOCS box containing 7)
- RPL23AP53 (ribosomal protein L23a pseudogene 53)
- SIX3 (SIX homeobox 3)
- ZNF484 (zinc finger protein 484)
- PDE12 (phosphodiesterase 12)
- MREG (melanoregulin)
- MCPH1 (microcephalin 1)
- AGO3 (argonaute RISC catalytic component 3)
- CASP5 (caspase 5)
- CFP (complement factor properdin)
- PBOV1 (prostate and breast cancer overexpressed 1)
- NT5M (5',3'-nucleotidase, mitochondrial)
- EEIG1 (estrogen-induced osteoclastogenesis regulator 1)
- PDLIM2 (PDZ and LIM domain 2)
- KCNK5 (potassium two pore domain channel subfamily K member 5)
- SPINT1 (serine peptidase inhibitor, Kunitz type 1)
- CD9 (CD9 molecule)
- PTDSS2 (phosphatidylserine synthase 2)
- KIF3B (kinesin family member 3B)
- PRB3 (proline rich protein BstNI subfamily 3)
- MRNIP (MRN complex interacting protein)
- MYO15A (myosin XVA)
- IFT56 (intraflagellar transport 56)
- MBL1P (mannose binding lectin 1, pseudogene)
- CEP97 (centrosomal protein 97)
- EDAR (ectodysplasin A receptor)
- SLC15A3 (solute carrier family 15 member 3)
- RABL6 (RAB, member RAS oncogene family like 6)
- SMCO4 (single-pass membrane protein with coiled-coil domains 4)
- CDKL1 (cyclin dependent kinase like 1)
- FPGS (folylpolyglutamate synthase)
- SPR (sepiapterin reductase)
- FLT4 (fms related receptor tyrosine kinase 4)
- KLHL12 (kelch like family member 12)
- SIPA1 (signal-induced proliferation-associated 1)
- TRAPPC14 (trafficking protein particle complex subunit 14)
- PPP4R3B (protein phosphatase 4 regulatory subunit 3B)
- FAM120C (family with sequence similarity 120 member C)
- NEK11 (NIMA related kinase 11)
- ZNF225 (zinc finger protein 225)
- HOXB9 (homeobox B9)
- TRPS1 (transcriptional repressor GATA binding 1)
- SAV1 (salvador family WW domain containing protein 1)
- PIEZO1 (piezo type mechanosensitive ion channel component 1 (Er blood group))
- TMC5 (transmembrane channel like 5)
- AIM2 (absent in melanoma 2)
- ZNF76 (zinc finger protein 76)
- MINDY1 (MINDY lysine 48 deubiquitinase 1)
- TRIM25 (tripartite motif containing 25)
- KIAA0753 (KIAA0753)
- PLAT (plasminogen activator, tissue type)
- SKA1 (spindle and kinetochore associated complex subunit 1)
- GUCA2A (guanylate cyclase activator 2A)
- TFAP4 (transcription factor AP-4)
- CHMP6 (charged multivesicular body protein 6)
- RAP1GAP2 (RAP1 GTPase activating protein 2)
- SPATA2L (spermatogenesis associated 2 like)
- NTSR1 (neurotensin receptor 1)
- ZNF668 (zinc finger protein 668)
- PDPR (pyruvate dehydrogenase phosphatase regulatory subunit)
- TBC1D17 (TBC1 domain family member 17)
- ADGB (androglobin)
- GNL1 (G protein nucleolar 1)
- OR7E47P (olfactory receptor family 7 subfamily E member 47 pseudogene)
- H2AC14 (H2A clustered histone 14)
- NT5DC3 (5'-nucleotidase domain containing 3)
- OR2F1 (olfactory receptor family 2 subfamily F member 1)
- DDX31 (DEAD-box helicase 31)
- PDE6B (phosphodiesterase 6B)
- ALDOAP2 (ALDOA pseudogene 2)
- MX2 (MX dynamin like GTPase 2)
- MUL1 (mitochondrial E3 ubiquitin protein ligase 1)
- RNF31 (ring finger protein 31)
- ZNF675 (zinc finger protein 675)
- LAX1 (lymphocyte transmembrane adaptor 1)
- GPR27 (G protein-coupled receptor 27)
- CAPN5 (calpain 5)
- IFIT1 (interferon induced protein with tetratricopeptide repeats 1)
- KHDRBS2 (KH RNA binding domain containing, signal transduction associated 2)
- H2AC13 (H2A clustered histone 13)
- RAB3IL1 (RAB3A interacting protein like 1)
- PIPOX (pipecolic acid and sarcosine oxidase)
- PLA2G1B (phospholipase A2 group IB)
- LOC100287590
- LOXL3 (lysyl oxidase like 3)
- AGPAT4 (1-acylglycerol-3-phosphate O-acyltransferase 4)
- UBQLN4 (ubiquilin 4)
- CFAP69 (cilia and flagella associated protein 69)
- TEDC2 (tubulin epsilon and delta complex 2)
- ACP3 (acid phosphatase 3)
- SLC16A6 (solute carrier family 16 member 6)
- PPP2R2D (protein phosphatase 2 regulatory subunit Bdelta)
- MRAS (muscle RAS oncogene homolog)
- GDAP1 (ganglioside induced differentiation associated protein 1)
- NAG18
